MGS90 C2as12 myoblast PDGF v untreated PMID 15475267
Homo sapiens, Enrichr library SysMyo Muscle Gene Sets

Study: PMID:15475267
Set type: genes differentially expressed in disease samples or models against controls
Resource: http://sys-myo.rhcloud.com/

Up-regulated or higher (42):
CD53, IL33, MGP, PRL2C5, F2R, B3GNT2, GREM1, IL1R1, DUSP6, ANLN, SPAG5, GFOD1, CAPG, CRYL1, STOM, ERRFI1, TIMP1, TPX2, JADE2, PRKG2, ANXA8, CSF2RB, ADO, ATP1A3, DUSP4,
LBH, MMD, PRL2C2, HMGA2, SPRR1A, BHMT, CENPH, DLX3, THBS2, PTGS1, CKAP2L, RCAN2, CDKN2D, THBD, GM5096, RBPMS, EPS8
